GSE126463_6_v_2_pomalidomide_human
Homo sapiens, Harmonizome dataset RummaGEO Drug Perturbation Signatures

pom 48h 1 disease multiple myeloma /variation wild type um pomalidomide 48 hours mm.1s human cell line peripheral blood vs arid2 kd disease multiple myeloma /variation knockdown non treated mm.1s human cell line peripheral blood (RummaGEO, )

Study: GSE126463
Link: https://rummageo.com/term-search?q=GSE126463
Set type: drug perturbation
Association: gene-drug perturbation associations by differential expression of gene following drug perturbation
Measurement: gene expression by RNA-seq

Increased expression (623):
ABCF1, ABHD6, ABT1, ACO2, ACOT7, ACOXL, ADCY1, ADRB2, ADRM1, AEN, AGAP3, AGPAT3, AGTRAP, AIMP2, AKIRIN1, ALDOC, AMMECR1, AMPD1, AMZ2, ANAPC11, ANKRA2, ANKRD23, ANKRD39, ANKRD52, AP1S3,
AP3M2, APIP, APOBEC3C, ARHGAP32, ARL8A, ARPC1A, ASAP2, ASCC3, ASF1B, ASNS, ATAD2, ATG4D, ATG9A, ATL3, ATP13A3, ATP5F1A, ATP5F1B, ATP5MC3, ATP5MG, ATP5PD, AURKAIP1, B4GALNT1, B4GALT2, BAK1, BCAT2,
BCCIP, BDH1, BLM, BMAL2, BMP6, BOLA2B, BRCA1, BTG2, BTN3A1, BUB1, C21orf58, C3orf70, CALM3, CARNMT1, CASP2, CAV2, CBLN2, CBX6, CCDC167, CCDC34, CCDC90B, CCDC93, CCND1, CCND2, CCT3,
CCT7, CD200R1, CD48, CD70, CDC25A, CDC45, CDC6, CDK2, CDK5RAP2, CDK6, CDPF1, CDT1, CELSR2, CENPO, CENPX, CEP152, CHAF1A, CHAF1B, CHEK1, CHEK2, CHIC1, CIAO2A, CIAPIN1, CKAP2, CKS1B,
CLDND1, CLN8, CLSPN, CLU, CLUH, CLYBL, CNOT9, CNTRL, COL24A1, COQ2, CORO7-PAM16, COX17, COX4I1, COX5B, COX6A1, COX7A2, COX7C, COXFA4, CPM, CPSF7, CSE1L, CTPS1, CUL1, CYCS, CYRIB,
CYSTM1, DAZAP1, DCBLD1, DCPS, DDB2, DDX1, DDX54, DDX59, DENND1C, DENND2B, DGAT2, DHCR24, DHFR, DHRS11, DHX30, DHX9, DIS3L, DLGAP3, DMAP1, DNAJA3, DNMT1, DOCK10, DOCK3, DONSON, DOT1L,
DPP3, DPP9, DPYSL2, DTL, DTYMK, DVL1, DVL3, E2F1, E2F2, ECI1, EDA2R, EFCAB7, EI24, EIF2S1, EIF2S2, EIF4B, ENOSF1, ENTPD5, ENTR1, ENTREP3, EPOR, EPRS1, ESRRA, ESYT2, ETS1,
EXTL3, EZH2, FAAH2, FAM161A, FAM167A, FAM169A, FANCE, FANCG, FANCI, FARP2, FASN, FBRS, FCHSD1, FCRL6, FDPS, FDXR, FEN1, FHL2, FIGNL1, FKBP11, FLCN, FOXM1, FRA10AC1, FUNDC2, GADD45A,
GALNT11, GALNT3, GAMT, GINS2, GJD3, GLS2, GOLGA8A, GOLT1A, GPC6, GPRIN1, GPT2, GRAMD2B, GREB1, GRK6, GSDMC, GTF3C2, H2AZ1, HACD3, HBD, HBS1L, HELLS, HMBS, HMCES, HMGA1, HMGB2,
HMGN2, HNRNPA2B1, HNRNPH2, HNRNPU, HP1BP3, HS1BP3, HS6ST1, HSDL1, HSDL2, HSPA9, HSPBP1, HSPG2, IARS1, ICAM1, IDS, IER5, IFI27L1, IFRD2, IL1RAP, IL2RG, ILF2, IMPA2, IMPDH2, INAVA, INSIG1,
IP6K2, IPO5, IPPK, IRAK1, IRF4, ISOC2, ITGA8, ITGB8, JAKMIP2, KHSRP, KIAA1191, KIAA1217, KIF11, KIF1C, KIF2C, KIFBP, KLC3, KLHL2, KLHL4, KLRC1, KNOP1, KNTC1, KPNA2, KPNA6, L2HGDH,
LAMC1, LAMP3, LDHA, LDHB, LDHD, LDLR, LLGL1, LMNB1, LOC102724023, LONP1, LRFN3, LRPPRC, LSM3, MAGI2, MANEAL, MAP2K2, MAP3K13, MAPK13, MAPK6, MARS1, MBOAT7, MCCC2, MCM10, MCM3, MCM4,
MCM5, MCM6, MCM7, MCM8, MCRIP1, MCRIP2, MDFIC, MDM2, MELTF, MERTK, MICOS10, MICOS13, MLLT1, MOGAT3, MRPL1, MRPL3, MRPS24, MRPS5, MRRF, MSANTD3, MSH2, MSH6, MTCH2, MTFP1, MTFR1L,
MTHFD1, MTHFD1L, MTHFD2, MTUS1, MUSK, MYB, MYBL2, NABP2, NAMPT, NASP, NCAPD3, NCAPG, NCAPG2, NCAPH, NCAPH2, NDUFA12, NDUFA6, NDUFAF6, NDUFB3, NDUFB4, NDUFB9, NDUFS3, NDUFV1, NEMP1, NFE2L1,
NFKB2, NGRN, NLRP11, NLRP5, NME1, NME4, NME8, NONO, NOP56, NPM1, NSD2, NSF, NSFL1C, NSUN5, NUAK1, NUDT15, NUP153, NUP205, NUTF2, OAF, OAT, ORC6, OSBPL1A, OXCT1, P2RX5,
PA2G4, PABPC1, PABPC1L, PAF1, PAK4, PAQR4, PARD3B, PARP1, PBK, PCDHA4, PCDHB11, PCNA, PDCD11, PDE6D, PDPK1, PDSS1, PELP1, PEMT, PFKFB2, PFN1, PGM1, PHF2, PHGDH, PHKA1, PHLDA3,
PHPT1, PIDD1, PIGX, PIP4K2C, PKMYT1, PLAAT2, PLK3, PMAIP1, PMS1, PODXL2, POFUT1, POLD1, POLD3, POLH, POU2AF1, PPIF, PPIL1, PPP2R5B, PRADC1, PRDM1, PRKAG2, PRMT1, PRMT3, PRPF3, PRPS1L1,
PRPS2, PSAT1, PSMA3, PSMA7, PSMB4, PSMB5, PSMB6, PSMC3, PSMC3IP, PSMD1, PSMD11, PSMD2, PSMD3, PSMD7, PTBP1, PTGES2, PWP1, QTRT1, RAB1A, RAB27A, RAB28, RAB29, RAB30, RAD23A, RAD54L,
RANBP1, RANGRF, RASSF2, RBBP8, RDX, RELB, RELT, REPIN1, REX1BD, REXO1, RFC2, RFC3, RFC4, RFX5, RINL, RNASE3, RND3, RPL12, RPL15, RPL17-C18orf32, RPL23A, RPL26, RPL28, RPL36, RPS12,
RPS2, RPS24, RPS27L, RRM1, RRM2, RTCB, S100A9, SAAL1, SAMD9L, SCD, SCOC, SCRIB, SEC22C, SEL1L, SELENOS, SERBP1, SESN1, SESN2, SFXN4, SGK1, SH3GL1, SH3GLB2, SHISA5, SHMT2, SHROOM4,
SIDT1, SIVA1, SLAMF7, SLC19A1, SLC1A5, SLC20A1, SLC25A15, SLC25A20, SLC25A21, SLC25A3, SLC25A4, SLC25A5, SLC25A53, SLC27A2, SLC27A4, SLC29A1, SLC35D1, SLC35F5, SLC38A5, SLC39A3, SLC47A1, SLC7A1, SLC7A11, SLC7A5, SNPH,
SNRPB, SNRPF, SOAT1, SOD2, SOWAHC, SPARC, SRF, SRGN, ST13, STBD1, STK38L, STMN1, STON2, SUCLG1, SUV39H1, SYNE1, TAF6L, TAF9, TAF9B, TANC2, TARS1, TBCA, TCOF1, TEC, TFRC,
THOP1, TIMCC, TIMELESS, TIMM44, TK1, TK2, TKT, TLCD3A, TLCD4, TLE5, TMEM106C, TMEM147, TMEM201, TMEM250, TMEM38B, TMPO, TMPRSS15, TNFRSF10B, TNFSF9, TNPO1, TONSL, TOPBP1, TPI1, TRIB3, TRIM37,
TRIM69, TRIO, TRIP13, TRPM8, TSPAN1, TSR1, TTC21B, TTL, TTLL4, TUBA1C, TUBB, TXN2, TYMS, U2AF2, UBAC1, UBE2S, UBE2T, UHRF1, UNG, UQCRB, UQCRH, USP21, USP48, UTP14A, VANGL2,
VCP, VDAC3, VPS26C, VTA1, WBP11, WDR36, WDR76, WIPF1, WSCD1, XBP1, XPC, XRCC5, YBX1, YOD1, YWHAG, ZCRB1, ZDHHC18, ZDHHC8, ZFTA, ZNF215, ZNF280B, ZNF512B, ZWINT

Decreased expression (1702):
ZNF250, ARID1B, IFT57, S100A5, HNRNPUL1, WWC2, EFL1, KLF6, CHST8, CAPN2, KCNH2, SIPA1L1, TMED9, ACTN1, EFCAB14, CHST2, HDAC4, COLQ, REEP1, SETX, ACVR2B, CHRNA1, NMNAT3, DENND4A, PCDH1,
FURIN, IFFO2, FLOT2, GALNTL6, PIK3R4, C1RL, FZD4, RFX1, FEM1B, CAMK2A, FBXW2, FXYD5, DBNL, FMNL3, REEP5, BCKDHA, ATF7IP, TJP1, CPEB4, C1orf198, HPS1, MARCHF6, YAP1, PTCH1, EIF4G1,
DOCK5, AFMID, BBX, C2CD5, PIK3CA, HEXIM1, MYH7B, MMP11, ENPP1, PBXIP1, MUC19, UBE2E2, TMCO6, LZTS2, CMTR1, CSNK1D, RNF103, DELE1, IL7, ERP29, SERINC1, RRBP1, WBP1L, SSR1, SLFN5,
FAM234B, CPAMD8, GTF2I, GAS2, ANTXR2, PNPLA7, CFLAR, DAB2, MAL2, INSR, TPPP, MYO1B, VSIR, ATXN7L1, SNX15, EID1, CAMK1D, ARRB1, HECTD3, WWTR1, VPS4B, KCTD2, BCL2, WLS, REST,
PROS1, IKZF1, PSME3IP1, KLHL3, FLNA, NAGPA, AZIN1, TRIM44, SPNS2, BTN1A1, ANKRD13A, DDX17, RESF1, KYAT1, TMEM183A, TCAF2, DNAJB1, GNA12, RCAN1, IRF1, PIGR, SORT1, ZKSCAN1, PDE4DIP, ARL3,
SCFD2, PTPN3, MYL12A, TMEM175, CREB3L4, TMEM92, BACE1, NT5C2, TRAM1, RORA, PRR5L, FYCO1, RXRG, TNFAIP1, HID1, ZNF765, IL13RA1, CCNL1, STAT3, NCAM1, MARVELD3, EPAS1, HYOU1, SPNS1, RASSF3,
IER2, PLAG1, DDR2, PAFAH1B1, PAIP2B, ITGB1, RIN2, HTRA2, PRKD3, KDSR-DT, WHAMM, PDE5A, NRP2, ILK, SCN3A, RIN3, ABTB2, TEP1, CNTNAP1, SPRR2A, ARHGAP42, WDR5B, ERP44, ZFAND3, MAPKAPK5,
ATP2A3, NEIL2, BLNK, GORASP1, SP8, EML4, UBFD1, PPM1B, ZFYVE28, LSP1, SH3KBP1, SFTPA2, WASHC2C, UNC93B1, TRIM62, TRAK1, CASP10, COQ7, ADAM12, MYCBP, RTN4RL1, ARK2C, NCOA3, CIAO2B, PTPRA,
MSN, SPRY3, MOXD1, PDGFB, CALM1, IRS1, LGR4, ASB11, ADAM8, BIN2, IFRD1, CAB39, DIRAS2, HLA-DRA, WNT5B, SLC25A46, ATP10B, TRAF5, SLC35B4, RRAS2, RAB5B, USP20, WNT10A, RBMS1, FHOD1,
KDM4C, CHST11, GCC2, CASP7, TMEM109, DGCR2, EMP1, ANAPC13, SH3GLB1, GORASP2, MTURN, BSPRY, EPHA4, STK17A, MRPS14, ANTXRL, LRP10, IFT70A, PON2, SPTB, MED13L, AASS, TCN2, FOXJ3, TSPYL4,
PEPD, TBC1D4, THNSL2, TMOD2, AGTPBP1, RCAN3, CLTC, PYROXD2, CTIF, PPT2, HABP4, PAG1, TMEM187, TDRKH, TMEM119, EYA3, KIF16B, TAPT1, NECTIN2, RCOR3, GPR132, DCTN5, TMEM43, DDB1, UGCG,
CLINT1, LUC7L2, ARFGEF1, MAN2C1, COMMD2, ZNF224, SARAF, SOX2, NF1, RAD23B, PTMS, MRFAP1L1, SLC14A1, ARF3, CNOT6, PLK2, TFAP2C, VCL, TXNDC15, FAM86B1, CD164, CHMP4C, PPP2R3A, APOBEC3F, FAM13A,
IKZF5, SP100, OGA, ATP6V0E1, CTDSP2, STAP2, MAVS, IGSF11, PKP4, CHST15, RCC2, RNF150, NOD2, SS18, ARL15, ARHGAP28, GGA2, NSMF, NELL2, SLCO5A1, JAG1, SEC14L1, SEPTIN2, MEX3C, LSAMP,
ASAH2B, FPGS, SUMF1, IL16, DARS1, AK1, PDIA4, STARD9, SAP30L, AVIL, KCNA5, KALRN, UACA, TLN2, LSR, TACC2, MAP4, TRAPPC6A, WDR19, NR1D2, PLXND1, LEFTY2, ACBD3, HS3ST5, YTHDC1,
PTPRG, TPRG1L, CAPN12, COMMD10, SLC43A2, SMIM14, LUC7L3, ANKH, SUN2, FCHSD2, ST3GAL5, SH2D3C, PAFAH1B2, H2BC12, CIITA, PRELID2, TMCC1, ATXN7, EPHX1, FAM120C, ZFAND6, PRNP, KLF8, SLC29A3, PTK2B,
ZNF616, DCBLD2, HERC6, RELCH, GPC4, NRAS, THAP2, HIVEP3, TTC21A, ZMYND8, INAFM2, SIN3A, UNC80, DSCAM, CITED2, ZNF510, OLFML2B, PHF20, GCC1, P2RY8, TRIM38, SREK1, SCN9A, SUPT4H1, DEGS2,
LTBP3, STAT2, TAF1, LPP, ERBIN, EAF1, CFH, FBXL4, RCBTB1, RAB7A, GPN1, CACNA1F, CDC27, RUFY1, CD74, ARRDC4, STAT6, LRIG3, PACSIN1, CALCOCO1, MXD1, PNPLA2, GAS6, C8orf58, FRMD4B,
CD68, AZIN2, SLC46A3, TMCC3, FAM177B, STX7, TRADD, SH3RF1, PRDM5, ZNF419, TTC39C, SOAT2, PTP4A3, HOMER2, EHD4, CASK, ATP1A4, TPST2, PPM1H, ASB8, RASA3, SMIM15, SPSB1, C5AR2, ATAD1,
AK9, CLPTM1L, TRERF1, ARHGAP22, MYO18A, THEM5, CLK4, RPRD1B, APOLD1, RNF14, TAF7, LEPROT, IL4I1, NFILZ, PRICKLE1, SLC7A8, BACH2, BTC, PMEL, UNC13B, ZNF254, SSR3, DIPK2A, NHERF1, FBXO21,
RGS20, PTPN6, ATP6V1H, CFAP43, CDC42EP4, FER, TCP11L2, GZMA, LUZP1, TXNIP, MYCL, SLC1A4, SLC12A6, SYNGAP1, ZNF326, RNF168, TAOK3, BKGD, ALS2, TGFBR3, PLOD2, BCL2L11, FYN, CCDC186, LMNA,
CCDC125, CDK18, KDM3A, CD276, ARHGAP6, SFMBT2, SSBP2, MARF1, TLR7, SHTN1, SNAPIN, TMEM132E, WNT5A, MTSS1, TREML2, INPP5K, SATB1, CYFIP2, LMTK2, HSD11B1, TINF2, KCTD3, GFOD1, SLC33A1, PIK3C2B,
MEX3B, PPP1R9A, MTMR14, FMN1, MXD4, ARID2, YIPF1, TREX1, ZKSCAN8, LPIN2, KANSL3, IDH1, RTKN, ASB2, GNB5, DTX3L, CEACAM21, LRRC59, CMTM3, IDH2, BCR, ABI1, RRP1B, ERN1, SMIM30,
SNX20, OAZ3, CHMP1B, SYTL2, ELOVL3, QDPR, TLR4, PLCD1, KCNMA1, EVA1B, EMID1, PLXNB1, KLF5, DSE, ST14, HMG20B, ATP6V1C2, PHLDB1, ENC1, ARL6, ST7L, BIRC2, LANCL2, MFSD6, ESRRG,
DENND6B, CALHM5, SLC15A3, PRSS16, PRKCB, MYD88, SAV1, KIF3B, CNOT2, BCOR, CREG1, RAB3B, TMEM63C, BMF, EPHB1, CDK2AP2, MBNL2, UBE2J1, MTDH, SAMD12, CXCL16, UGT2B17, CYTH3, LPCAT1, CD82,
HMGN4, LAIR1, VOPP1, EMILIN1, REXO4, TSPAN31, TMPRSS2, DNAJB2, TMEM245, SEPSECS, TKTL1, C11orf96, MFSD1, SIPA1L2, CELF2, RAPGEF1, GLUL, TMEM9, ZNF467, KCNJ11, DNAJC5, MEF2C, SMOC1, RNF19A, ZHX1,
STX5, ALG2, KRABD5, ZNF704, IVD, BBS12, GSDMB, ERICH1, AGAP1, MYO1F, VTI1A, SIX4, STARD13, TAPBPL, RBBP5, P2RY6, HDAC9, SLC35E1, PPTC7, TMBIM6, CPNE8, LY9, ZNF33B, MED29, LGALS1,
BORCS6, TIPARP, PITPNC1, PTPN13, TOR1B, SH3PXD2A, PLS3, GADD45B, CAMKK2, LGMN, ADAMTS3, ZNF75D, ANXA6, GRN, TAX1BP3, ADGRG1, CLTCL1, SLFN11, SLC16A14, KIFC3, SELENOP, HLA-B, MCPH1, CHD9, HS6ST2,
CASP4, FN1, PTGR3, SPSB3, CHIT1, MEIS1, ANXA11, KIAA1671, VKORC1L1, IRF2BPL, KDM3B, NIPSNAP3B, CTTNBP2, GPD1L, RWDD2A, TFE3, SETD6, LPIN1, ASAP1, TPBG, NCOA2, FAM117B, RARA, PHLDA1, ATP6V1D,
WASHC5, NAGLU, NXPE3, PLD3, PARP8, ZNF432, CHIC2, TSPAN3, SETD2, GLI3, MPZL1, HOOK3, NGLY1, ZNF24, PLPP6, COPG1, FAM187A, DEPTOR, UROS, CTSS, TIMP2, IFI6, HSPA12A, ANKRD10, NCK1,
PIP5K1C, ELMOD2, LDLRAP1, UBAC2, NECAP2, AIF1, CCDC28A, APBA2, SGTB, ZNF266, DLL4, HELZ, TMED10, C6orf89, EPB41L1, PALD1, LRRC27, LYST, PARVG, SH2B2, PLPP3, LRFN4, HEBP2, KLF9, RAMAC,
ANTXR1, SLC35B3, LGI2, ZNF12, AFAP1L2, GPRC5D, DSEL, TMEM63A, CRELD2, ADAMTS15, SULF2, GJA5, KLC4, TIMP1, ITGAV, ENOX2, ATP11A, PCDHGC3, RORB, TENM3, IQGAP1, PPFIBP1, MAP3K1, PM20D1, MYO5C,
VPS39, CDH17, ZNF629, CTHRC1, PRORP, NCALD, MAP2K1, KDM5B, LMO7, HLA-DMB, ELOF1, APP, CES2, CLN5, IQGAP2, CTSZ, ADCY7, SNCAIP, EPB41L5, MYO1E, PHKB, TPCN1, GNAS, TEX9, MSI2,
CHD6, TGFA, UBE2H, ANGEL1, OSBPL8, LASP1, LRRFIP1, TMT1A, SOCS2, LGALS3BP, PAQR8, MZB1, DCAF1, IQSEC1, GLIPR2, DCP2, C1orf226, FOXO3, MICAL2, GREM2, BMPR2, CAPN1, INTS6, CCDC69, MKRN1,
MKNK1, RTN4, EIF2AK1, MMAB, HSPB1, DNMT3B, MFSD12, ARL6IP5, MAF, ATG16L2, PROSER1, RALGAPB, PYCARD, CALHM2, PRR13, SOX13, COA1, STYXL2, RTN2, RNF141, PDE3B, GOLPH3L, ERCC6L2, PRKCQ, ARHGAP31,
ARID3B, MTMR10, BLVRA, AKAP13, RASL10A, DENND10, PLD4, MAPK1, CAPN3, CCDC102A, PGAM4, GOLGA8S, ARHGAP18, SCAMP1, NFKBIZ, CDC25B, KDELR1, SEMA4A, AXIN2, CCDC127, KDM6B, TYW1B, FBXL7, TBX15, EXOC4,
LGALS8, STT3B, PSPC1, UBALD1, RNASE1, AACS, PEX11B, SCN5A, GULP1, CD300A, SIN3B, FEV, GNAI1, ABTB1, CDH2, CYSLTR1, SND1, NAV1, SLC38A1, TBL1X, TNFRSF13B, ICOSLG, AP3S2, MOSPD1, NIPAL2,
NR1D1, FATE1, COLEC11, KIAA0753, EIF2AK4, ANKRD44, ZNF692, FUT8, ZDHHC3, GATA3, ACVR2A, TRAF3IP3, LAP3, ID2, ATMIN, ACVR1, IMPG2, CLSTN3, DNAJC3, HEY1, ATG4C, IST1, OTULINL, TMEM150A, DYRK1A,
KRCC1, GALNT10, IGF1, UBE2QL1, MAGEH1, MINDY1, CTTNBP2NL, C2CD2L, SH2D2A, NDRG1, TMEM115, PRDX5, PLEKHG7, INPP4A, ATP8A1, SERPINH1, MKKS, CABIN1, CNTNAP2, KCNA1, MGARP, TRIM8, TMEM255A, H3-3B, TSC22D1,
LAMP5, TRIB2, ORMDL3, SLC24A1, ADGRE5, HLA-E, ZBTB44, CTSF, MACF1, IL36G, STYK1, RNF13, KDM1B, CTSB, UBL3, CC2D2A, TMC5, EGFL7, DPEP2, TENT5C, CD38, ATP13A2, GID8, CHD4, ZNF462,
PTPN7, F2RL3, CLDN10, CTSO, JUP, ADD1, ANO5, ABCA7, TCAF1, BCL9, TPM4, C14orf132, AAMDC, CANX, DYRK2, AHCYL1, TRIM16, GOLM2, MYOM2, BMP8B, NLGN4X, TGFBRAP1, IL17RC, TMEM140, RHOQ,
DESI2, GDE1, USP53, EHD3, QKI, ITGB5, CLSTN2, TMEM252, ACAP1, DERL3, TENT2, LIME1, DENND3, CDK14, PDGFD, PPP1R9B, CDKN1B, MAP7D1, SLCO3A1, ZBED8, PLXNA2, SPRY1, SCART1, ARPC2, ATP9A,
KDSR, ZNF205, GOLGA8N, EIF4E2, ATE1, MLC1, SGMS1, ARHGAP4, KCNS3, TRIM29, CLDN7, EPB41, PLCL2, LOXL4, GIMAP6, COL14A1, MMP16, KITLG, OCRL, GALNT15, SNAP29, CMBL, CXCR3, SIPA1L3, AFF1,
BIN1, ACKR4, SECTM1, EIF4EBP2, FRAT1, SLC24A3, ADGRG5, ZNF395, TBL1XR1, KCNH8, SERINC2, COASY, UTP3, RBL2, PTTG1IP, ZNF652, MYLK, HIP1, PKN2, MON1B, PVR, GSDME, MAN2A1, CEP170, PMEPA1,
ZMYND11, GIPC1, THRA, MAML3, ABCG1, PIP5KL1, YPEL5, MAMDC2, STARD5, PRPF38B, SLC16A2, ATRN, CERK, ALS2CL, SRD5A1, RHBDD2, AP1B1, GRAP, DAAM1, DDX41, PPP1R12B, CTDSPL, GMPR2, QPCT, PELI1,
CD59, LHFPL2, MEN1, ST6GALNAC4, SNIP1, CLIC5, CSAD, ORAI3, FBXL12, RETREG3, PLEKHA7, CDK9, KLF10, FGD3, ZNF514, CDKN1C, MACROH2A1, FRAS1, EXT2, GNG2, TPD52L2, WDR1, RNF44, DHTKD1, ITSN1,
NOTCH2NLB, AHNAK, SYT17, UNC119B, CXorf38, MYO7A, MED28, LZTFL1, RHBDD1, RAB43, MAFB, TOP1MT, MYOZ1, CHRNE, TMEM50A, RNF6, ARRDC3, SHROOM3, B3GNT9, ASIC5, DISC1, WDTC1, RB1CC1, METTL23, VPS45,
TTC7A, ZNF521, NFATC2, AP1G1, HMG20A, IL18R1, TMEM255B, TSPEAR, WASF1, BNIP3L, PPIC, CRTAC1, VDR, MIA3, HERPUD2, COL12A1, C1orf21, STARD8, BCL11A, MMP12, SNX30, LIX1L, SDHA, KLF13, PGAP3,
C6orf15, WDR26, ERC2, CCDC149, YPEL2, SRGAP2, TNFRSF11A, DPY19L3, ST3GAL6, GLDC, RCAN2, B2M, LYN, TUBG2, CCNG2, STOM, PHF20L1, IREB2, CAP1, MYBPC2, GPAT3, APOL3, BMP8A, RGS9BP, AMPD3,
PLXNA1, MEF2A, ERMAP, CORO1B, TMEM127, FGD6, TNS3, OR9Q2, PCMTD1, TMEM86A, LRRC47, ELOVL5, RPS6KA2, BARX2, NIPAL3, PPP1R3B, MAT2B, SLC25A24, BTBD6, PPP2R5A, LOC102724428, TCTA, OS9, SLC37A4, MOB2,
SH3BP5, SLC9A9, RSRP1, ZMPSTE24, IFI30, PDIA3, SEC61B, RRAS, TMEM260, COL13A1, PLA2G4C, ZDHHC23, PIM2, PITPNA, FAM120AOS, GOLGB1, SSPN, CYFIP1, ACBD7, SDF4, BASP1, MAP3K19, GNB4, SERAC1, PLEKHA5,
SNN, TRDN, ACTG1, RAI14, EPS15, DMTF1, CRY2, SLC16A10, JAK1, COPS8, TMEM185A, FAM234A, SPINT1, TRAT1, ADA2, IGF1R, UBA7, TRPV2, KAT2B, SGCB, CYTH4, PABIR2, GSTA4, KLF7, RBFOX1,
MCL1, LZTS1, OSBPL10, FHDC1, SMARCD1, GRSF1, SASH3, NOL6, RNF4, CTNNA1, BBS10, KANSL1L, BMX, MKS1, OGFRL1, MFNG, EMB, VANGL1, ACOX1, TRIM52, SGPL1, OSBPL2, RWDD2B, ARHGEF3, CILK1,
PFKL, RCSD1, PIGM, PKDCC, DAGLB, PERP, TRIQK, MPZ, TOM1, CARD6, BROX, CD99, GPBP1, AMY2B, SLC35C1, VPS37B, C21orf91, CORO2B, RMND5A, RAB37, TMEM50B, PARP14, RTN3, GIT2, C16orf54,
ADAR, SDC2, ALPK1, DOK4, LRRC74A, GRAPL, TACR1, GBP4, CXXC5, APMAP, CLEC2D, EMP2, PRR15, SELPLG, AHR, PNKD, RAPGEF3, MAST3, KIAA1143, OPTN, RTN4RL2, MGAT5, USP33, FAM120A, TNIK,
EYA1, ZBP1, CEMIP2, MPRIP, CTNS, RAPGEF5, NFKB1, RASSF6, ARHGAP17, TMEM132A, MGLL, KPTN, SRPK2, ZG16B, IRF2BP2, ATP8B2, PLEKHF1, LRRC8C, CACNB3, CD53, MOAP1, BCL2L13, TMEM178B, DROSHA, UBE2L6,
TSPAN12, ZBED5, QSOX1, CXCL13, WDR82, DGKD, KIFAP3, PEG10, FABP5, TAF8, TSC22D4, ATXN7L3B, GMNN, PPP1R18, RASGEF1B, ATP2B4, TUFT1, KRT16, ATP10D, ILDR1, NT5C1A, PLA2G15, RHBDF2, GLT8D1, MUC3B,
PIPOX, SERINC5, CCN2, ADGRL2, EXD2, HBEGF, CDC40, EDA, FBXO7, MFAP3, TCF12, DOCK4, ENAM, GLB1, OGT, GRB10, CIMAP1A, CGGBP1, FBXO32, APBB2, PBX1, STING1, PIK3C3, TUG1, RAB11FIP1,
ZMIZ1, LAMB3, SERTAD2, DPYSL3, PCYOX1, ZBED11, CCDC6, SKIL, KLHL24, TCF7L2, CXXC4, VPS37A, MAP2K6, DSPP, GLRX, YWHAB, KLHL36, TMEM229B, BTN2A1, RHPN1, ARSI, PIP4K2B, HOOK2, UEVLD, CBFA2T3,
ACCS, ARPC1B, KCNQ3, THBS3, CNN2, BTG1, AUH, ABCC5, MRI1, TMC6, GNG12, PCNX2, C14orf119, USP9X, P3H1, SPINK2, MRPL9, XAF1, RSBN1L, CRTAP, RXRA, TOX, SEMA5A, SVIL, ZRANB2,
FAM171A1, CX3CR1, BAIAP3, ITGA5, GRHL3, PARP4, VWA5A, ZC3H6, LDLRAD4, CHCHD7, SESN3, F13A1, HS3ST1, NPHP4, HDHD2, TBXA2R, LPCAT4, UBE2Q2, TRAF6, EDEM1, RSPH3, JRKL, SLC39A10, PLEKHH3, SRP14,
MBD4, ZNF234, KRABD4, ARHGAP9, SCMH1, CYREN, RSPRY1, MIMS2, METAP2, PHC3, DDIT4L, ZNF69, FZD6, HAPSTR1, KLF12, MAGED1, RHOBTB2, DYNLL1, KIAA0930, BRD3, PICALM, KDM7A, LOXL1, NOL4L, CHRM3,
FAM8A1, RHOB, PRXL2B, OCEL1, TRANK1, SNTB1, DCAF6, EFHC2, NPHP1, MMP9, ZDHHC11B, NRCAM, ZNF594, PLEKHO2, BRD3OS, SLU7, CD109, CD9, PPM1K, PJA2, WDR11, ARHGAP45, SERINC3, EPM2AIP1, ID3,
SCNN1B, IER5L, ZNF217, RBM23, ATOSA, LARGE1, SYT2, SDC1, H2AC6, RUNX1, RBFOX2, TMED2, KCNMB4, NUDT16, NLN, NEO1, PINK1, HLA-F, ALOX5, ZC3H7A, MXI1, P4HB, PPP1R13L, CDYL2, ARHGEF9,
PTMA, SLC48A1, CSRNP1, PFKFB3, DYNC2I1, RUNX2, LITAF, NHSL2, RALGPS2, EHBP1L1, CPNE3, HPS3, PADI6, CES3, ATXN1, MBNL3, PLEKHG3, FBXO3, JADE2, GUCY1A1, SAMHD1, VMAC, PSTPIP2, MLLT6, SHOX2,
GKN1, HLA-A, ANAPC5, CBLL1, FAM89B, CCDC120, CDC37L1, TES, DDOST, MARCHF8, RABAC1, CYS1, LTBP4, CLN6, CRYBA2, POLR2M, ZKSCAN2, NFIX, CFAP58, CLIP2, PCBP2, GPSM3, PREX1, STK10, RERE,
PROX1, AIDA, TSPAN33, WDFY3, PSD4, APOBEC3G, TMSB4X, MX2, SPTLC3, RSPH4A, KAT6A, TMEM219, DLGAP4, HDAC7, C2CD4D, P2RX4, SEPTIN9, GPR155, CGN, MRPL40, SFT2D2, WDR45, TSC1, SMOX, SYTL1,
MYH9, PLEKHM3, RPS6KB1, UXT, CPNE1, SIAE, METRN, COL27A1, RASSF4, SMG7, SLC30A9, SIX5, LCN10, P2RX1, SSBP3, ZSWIM6, SLPI, ZC4H2, DUSP4, ARFGAP3, MNS1, UBR2, PDLIM2, ZKSCAN4, HSPB8,
MAP3K7CL, EXT1, ZNF644, RALB, DDO, RGMB, MORC1, DNAH7, YWHAE, IFNGR1, CRYBG3, PDGFC, MYO5B, TSC22D3, LRRC8D, ITGB7, HBP1, SRGAP2B, ZNF480, PKIA, PCDH12, TP53I11, SETBP1, SH2D3A, CHMP5,
AGBL3, HSPA5
